Organism: Homo sapiens
Source: Enrichr library RNAseq Automatic GEO Signatures Human
Set type: genes differentially expressed between conditions of a GEO RNA-seq study

Up-regulated or higher (250):
ABCA7, ABCA8, ABHD16B, AC241377.1, ACD, ACTG1P10, ADAMTS7P4, ADNP2, ADPRS, AGL, AGO4, AK4P1, AL023875.1, AMH, ANKRD49, APBA3, ARHGAP30, ARHGEF39, ATXN7, AZIN1, BCAS1, BLOC1S1, C10orf143, C1orf52, C6orf163,
CA5BP1, CALHM2, CAPG, CARD16, CCDC40, CCL15, CCN3, CCT8P1, CDH18, CDKL1, CFTR, CH17-64J14.4, CHAC2, CLEC3B, CLSTN3, CMAHP, CNIH3, COL11A1, COL17A1, CRPPA, CTC-435M10.3, CTD-3214H19.4, CUL9, CWF19L2, CXADR,
DCHS2, DCTN6, DEK, DENND11, DNAJB11, DNAJC28, DNPH1, DPH1, DPM2, DPY19L2P3, DUSP5, ECHDC2, EMB, EML5, ENKUR, EPN2, EPYC, FADS6, FBXO10, FBXO39, FCMR, FLT3LG, FMNL3, FST, FZD7,
GALNT4, GALR1, GAS6, GEM, GHR, GJD3, GORAB, GPATCH2, GRAMD1A, GRIK4, GSE1, GSPT2, GTF2H3, GULP1, H2AC18, H3C1, HAPLN1, HAUS5, HDAC9, HELQ, HERC3, HNRNPA1L2, HNRNPH3, HPF1, IBA57,
IFNE, IL16, INAFM1, INO80E, IQCN, KRT17, LAT2, LATS2, LEF1, LIAS, LPAR2, LRATD2, LRRC56, LYRM2, MAP3K7CL, MDK, MGAM2, MMP10, MMP13, MNS1, MRI1, MSTO2P, MT-CO3, MUTYH, N4BP2L1,
NDUFA8, NPIPA7, NR6A1, NSMCE1, NSMCE4A, NT5C, NT5DC1, NTNG2, NUP62CL, OASL, OSTF1, OTUD7A, PALM2AKAP2, PAMR1, PCDHA6, PCMTD2, PDIA3P1, PGM2L1, PGR, PHF21A, PHLDB3, PIK3CD, PIP4P2, PKLR, PLA2G12A,
PLA2G6, PLD1, PLEKHH1, PLXNB3, PMP22, PMS2P1, POFUT3, PPDPF, PPIC, PROCA1, PRSS2, PRSS53, PSMC3IP, PTGS2, RAB3B, RAB40B, RAB4B, RAD9A, RBP5, RGPD6, RHEBP2, RHNO1, RIN1, RND1, RP1-34B20.21,
RP11-124L9.6, RP11-1415C14.4, RP11-147I3.1, RP11-152F13.13, RP11-315D16.2, RP11-437B10.1, RP11-495P10.10, RP11-551L14.4, RP11-561C5.4, RP11-80H5.5, RP3-403A15.5, RP4-608O15.3, RP5-864K19.6, RPL23AP7, RPL36A-HNRNPH2, RSPH1, SARM1, SCHIP1, SEMA3D, SERTAD2, SGSM2, SH3RF3, SHLD2P1, SIRT6, SLC15A4,
SLC29A1, SLC50A1, SLC60A2, SMG1P2, SMLR1, SMPD2, SNRNP27, SPARC, SPRY1, SRP19, SRRM1, ST20-MTHFS, ST7, STK11IP, SVEP1, SYNM, TCP11L2, TFPT, TFR2, TICAM2, TMA16, TMEM102, TMEM121B, TMEM135, TMEM266,
TNFRSF1B, TOX3, TRHDE, TRIM34, TSPAN31, TSPYL4, TTC23, TUBB3, TUBGCP2, UACA, UNC5B, UNC5CL, USH2A, USP12, VGF, VMA21, VSNL1, VWA7, WASHC2C, WNT4, WNT6, YOD1, ZNF138, ZNF414, ZSCAN25

Down-regulated or lower (249):
ABCD2, ABCG5, ABHD14A-ACY1, AC006486.9, AC006509.7, AC093162.5, AC096949.1, AC145212.2, ACSS2, ACYP2, AFG2A, AGTPBP1, AIMP2, AKR1C1, AKR1C2, ANAPC7, ANKRD19P, ANXA2R, AP003419.11, APC2, ARGFXP2, ARK2C, ARMC7, ASB13, ATXN1L,
B3GALT1, BCKDHA, BCL2L15, BORCS7-ASMT, BP-21201H5.1, CAPN10, CARD9, CCDC102B, CCDC162P, CCNYL1, CDH13, CDH7, CDIN1, CEP76, CFAP418, CHCHD3, CHRNA5, CHST5, CKMT2, CLCN4, CNIH4, COG2, COQ3, CSPG4P11, CTC-429P9.4,
CTC-559E9.6, CTD-2369P2.10, CTPS2, DARS2, DDIAS, DENND10, DHRS11, DHRS7B, DLG2, DNASE1L1, DPP3P2, DSG1, DUSP14, EAF1, EDNRB, EFL1, EFNA3, ENTPD1, ERN1, ERRFI1, ERVMER34-1, FAM120B, FASTK, FBXO42, FKBP5,
FNBP1L, FZD4, GEMIN5, GMIP, GPC6, GPX3, GSS, HACD1, HADH, HAS3, HIPK2, HK1, HTR2B, IFNLR1, IFT56, IGHMBP2, IL17RA, IMPDH1P4, INSC, ISCA1, ISM1, JMJD4, KCNJ16, KIAA1549L, KIZ,
KLHL42, KRT87P, LOC102724560, LRRIQ1, LSG1, LYPD6, MAD1L1, MAMDC4, MAP3K8, MAT2A, MED22, MED29, MGP, MICE, MIS12, MMP19, MRPL23, MRPL30, MTBP, MTFR1L, NAA11, NAF1, NARS2, NAT9, NDRG4,
NFS1, NME1, NPY6RP, OSBPL6, PALM2AKAP2, PCDHB18P, PDGFA, PEMT, PGP, PIK3C2B, PIR, PLAAT1, POC1B-GALNT4, POMZP3, PPP2R2B, PRKCH, PRKD1, PRPSAP2, PRR16, PRR19, PSORS1C1, PTDSS1, PUS7, PWP2, PYURF,
RAB6A, RAD17, RALGAPB, RARG, RBM20, RHBG, RHEBP1, RHOF, RNF215, RP11-1280N14.3, RP11-163E9.2, RP11-345P4.6, RP11-423H2.1, RP11-468E2.2, RP11-500M8.7, RP11-561B11.2, RP11-61N20.3, RP11-62J1.3, RP11-651P23.4, RP4-730K3.3, RPS10-NUDT3, RPUSD2, RRAGB, RSPH3, RWDD2A,
SEC22A, SENP3-EIF4A1, SERF1A, SETD9, SGF29, SIMC1, SIRT4, SLAMF7, SLC10A1, SLC1A1, SLC25A51, SLC35G1, SLC47A2, SLC6A16, SLC71A1, SLMAP, SMCO3, SMIM11, SNX18P26, SNX25, SPANXB1, SRA1, SREK1IP1, SRPK3, ST6GAL2,
STK32C, STRADB, SULT1A2, THAP8, THBS2, TIGAR, TLCD4-RWDD3, TM2D2, TMED7-TICAM2, TMEM97, TMX2, TMX2P1, TOMM5, TP53TG5, TPH1, TRIM16L, TRMT10B, TRMT61B, TSC22D3, TTF1, TXK, UGT1A9, UNG, USP25, UTP15,
WDR24, WDR4, WNT10B, ZBTB16, ZBTB32, ZFP37, ZFP41, ZNF106, ZNF202, ZNF227, ZNF229, ZNF285, ZNF346, ZNF398, ZNF460, ZNF510, ZNF527, ZNF57, ZNF597, ZNF616, ZNF8-ERVK3-1, ZNF816, ZNF879, ZXDB

Gene set: Metabolome Pcb 126 Glyphosate GSE109565 3
Study: GSE109565
